Set: Pyridoxine_SW 1271
Species: Homo sapiens
Database: Harmonizome dataset Tahoe Therapeutics Tahoe 100M Perturbation Atlas
Description: Pyridoxine perturbation in SW 1271 cell line (Tahoe Therapeutics)
Set type: drug perturbation
Association: gene-drug perturbation associations by differential expression of gene following drug perturbation
Measurement: gene expression by RNA-seq

Increased expression (100):
- GAPDH (glyceraldehyde-3-phosphate dehydrogenase)
- IGFBP3 (insulin like growth factor binding protein 3)
- HILPDA (hypoxia inducible lipid droplet associated)
- PABPC1 (poly(A) binding protein cytoplasmic 1)
- ANXA1 (annexin A1)
- HSP90B1 (heat shock protein 90 beta family member 1)
- SLC2A3 (solute carrier family 2 member 3)
- PTMA (prothymosin alpha)
- GOLGA4 (golgin A4)
- P4HA1 (prolyl 4-hydroxylase subunit alpha 1)
- PHLDB2 (pleckstrin homology like domain family B member 2)
- ESYT2 (extended synaptotagmin 2)
- FTH1 (ferritin heavy chain 1)
- HSP90AB1 (heat shock protein 90 alpha family class B member 1)
- CXCL8 (C-X-C motif chemokine ligand 8)
- ZSWIM6 (zinc finger SWIM-type containing 6)
- WAC (WW domain containing adaptor with coiled-coil)
- MBNL1 (muscleblind like splicing regulator 1)
- SQSTM1 (sequestosome 1)
- FOS (Fos proto-oncogene, AP-1 transcription factor subunit)
- POLR2A (RNA polymerase II subunit A)
- EIF1 (eukaryotic translation initiation factor 1)
- CTNNB1 (catenin beta 1)
- TXNIP (thioredoxin interacting protein)
- CD55 (CD55 molecule (Cromer blood group))
- SPAG9 (sperm associated antigen 9)
- HSPA9 (heat shock protein family A (Hsp70) member 9)
- DOCK4 (dedicator of cytokinesis 4)
- SEC24A (SEC24 homolog A, COPII component)
- BIRC3 (baculoviral IAP repeat containing 3)
- MORF4L2 (mortality factor 4 like 2)
- CCDC88A (coiled-coil and HOOK domain protein 88A)
- PDIA3 (protein disulfide isomerase family A member 3)
- ZFP36L1 (ZFP36 like 1 zinc finger CCCH-type)
- HIVEP2 (HIVEP zinc finger 2)
- YBX3 (Y-box binding protein 3)
- P4HB (prolyl 4-hydroxylase subunit beta)
- MBNL2 (muscleblind like splicing regulator 2)
- TXNRD1 (thioredoxin reductase 1)
- EGFR (epidermal growth factor receptor)
- PCCA (propionyl-CoA carboxylase subunit alpha)
- ATP2B1 (ATPase plasma membrane Ca2+ transporting 1)
- HERC4 (HECT and RLD domain containing E3 ubiquitin protein ligase 4)
- POTEF (POTE ankyrin domain family member F)
- PKM (pyruvate kinase M1/2)
- COG6 (component of oligomeric golgi complex 6)
- EPAS1 (endothelial PAS domain protein 1)
- SEC31A (SEC31 homolog A, COPII component)
- CCNL1 (cyclin L1)
- TAOK3 (TAO kinase 3)
- INTS6 (integrator complex subunit 6)
- PHLDA1 (pleckstrin homology like domain family A member 1)
- AHR (aryl hydrocarbon receptor)
- RPS6 (ribosomal protein S6)
- QKI (QKI, KH domain containing RNA binding)
- RPS3 (ribosomal protein S3)
- TBC1D23 (TBC1 domain family member 23)
- UFL1 (UFM1 specific ligase 1)
- TAF1D (TATA-box binding protein associated factor, RNA polymerase I subunit D)
- CALU (calumenin)
- COPA (coat protein complex I subunit alpha)
- AKAP13 (A-kinase anchoring protein 13)
- TAOK1 (TAO kinase 1)
- ABHD3 (abhydrolase domain containing 3, phospholipase)
- CALR (calreticulin)
- PSME4 (proteasome activator subunit 4)
- LRRFIP1 (LRR binding FLII interacting protein 1)
- ZC3HAV1 (zinc finger CCCH-type containing, antiviral 1)
- TSC22D2 (TSC22 domain family member 2)
- LRPPRC (leucine rich pentatricopeptide repeat containing)
- MINDY2 (MINDY lysine 48 deubiquitinase 2)
- TRA2A (transformer 2 alpha homolog)
- FAM114A1 (family with sequence similarity 114 member A1)
- CEMIP2 (cell migration inducing hyaluronidase 2)
- RBPJ (recombination signal binding protein for immunoglobulin kappa J region)
- GOLGB1 (golgin B1)
- RAB5A (RAB5A, member RAS oncogene family)
- MYOF (myoferlin)
- B2M (beta-2-microglobulin)
- GPRC5A (G protein-coupled receptor class C group 5 member A)
- LOC102724023 (glutamine amidotransferase class 1 domain containing 3B)
- NR4A3 (nuclear receptor subfamily 4 group A member 3)
- NKTR (natural killer cell triggering receptor)
- KPNA4 (karyopherin subunit alpha 4)
- ARIH1 (ariadne RBR E3 ubiquitin protein ligase 1)
- ACBD3 (acyl-CoA binding domain containing 3)
- SRPK2 (SRSF protein kinase 2)
- BNIP3L (BCL2 interacting protein 3 like)
- CEP44 (centrosomal protein 44)
- PPIG (peptidylprolyl isomerase G)
- SLC4A7 (solute carrier family 4 member 7)
- RPLP0 (ribosomal protein lateral stalk subunit P0)
- KMT2C (lysine methyltransferase 2C)
- ZNF638 (zinc finger protein 638)
- NF1 (neurofibromin 1)
- CSPP1 (centrosome and spindle pole associated protein 1)
- TMEM263 (transmembrane protein 263)
- UBE2H (ubiquitin conjugating enzyme E2 H)
- APLP2 (amyloid beta precursor like protein 2)
- NAP1L4 (nucleosome assembly protein 1 like 4)

Decreased expression (100):
- OSMR (oncostatin M receptor)
- TPT1 (tumor protein, translationally-controlled 1)
- AHNAK (AHNAK nucleoprotein)
- NT5E (5'-nucleotidase ecto)
- SMYD3 (SET and MYND domain containing 3)
- IMMP2L (inner mitochondrial membrane peptidase subunit 2)
- HMGA2 (high mobility group AT-hook 2)
- TGFBR2 (transforming growth factor beta receptor 2)
- DSCAM (DS cell adhesion molecule)
- SEMA4B (semaphorin 4B)
- ERC2 (ELKS/RAB6-interacting/CAST family member 2)
- SMAD3 (SMAD family member 3)
- IGF1R (insulin like growth factor 1 receptor)
- CDCP1 (CUB domain containing protein 1)
- MBD5 (methyl-CpG binding domain protein 5)
- VCL (vinculin)
- ITGB1 (integrin subunit beta 1)
- ZBTB20 (zinc finger and BTB domain containing 20)
- FNDC3B (fibronectin type III domain containing 3B)
- SVIL (supervillin)
- SDC4 (syndecan 4)
- TRPC4AP (transient receptor potential cation channel subfamily C member 4 associated protein)
- NIPBL (NIPBL cohesin loading factor)
- VIM (vimentin)
- PITPNC1 (phosphatidylinositol transfer protein cytoplasmic 1)
- TAS2R14 (taste 2 receptor member 14)
- LARP1 (La ribonucleoprotein 1, translational regulator)
- ASXL1 (ASXL transcriptional regulator 1)
- PRELID2 (PRELI domain containing 2)
- DDX5 (DEAD-box helicase 5)
- HNRNPA2B1 (heterogeneous nuclear ribonucleoprotein A2/B1)
- SEPTIN9 (septin 9)
- NAV2 (neuron navigator 2)
- NFE2L2 (NFE2 like bZIP transcription factor 2)
- AOPEP (aminopeptidase O (putative))
- MTHFD1L (methylenetetrahydrofolate dehydrogenase (NADP+ dependent) 1 like)
- IER3 (immediate early response 3)
- AEBP2 (AE binding protein 2)
- AHNAK2 (AHNAK nucleoprotein 2)
- TCF12 (transcription factor 12)
- KCNMA1 (potassium calcium-activated channel subfamily M alpha 1)
- BCAR3 (BCAR3 adaptor protein, NSP family member)
- LDHA (lactate dehydrogenase A)
- UQCC1 (ubiquinol-cytochrome c reductase complex assembly factor 1)
- TRIO (trio Rho guanine nucleotide exchange factor)
- RNF213 (ring finger protein 213)
- NIBAN2 (niban apoptosis regulator 2)
- MARK3 (microtubule affinity regulating kinase 3)
- GNAQ (G protein subunit alpha q)
- KIAA1328 (KIAA1328)
- PNRC1 (proline rich nuclear receptor coactivator 1)
- FMN1 (formin 1)
- CLASP2 (cytoplasmic linker associated protein 2)
- PRPF40A (pre-mRNA processing factor 40A)
- KLF7 (KLF transcription factor 7)
- ZC3H12B (zinc finger CCCH-type containing 12B)
- STAU2 (staufen double-stranded RNA binding protein 2)
- PARP4 (poly(ADP-ribose) polymerase family member 4)
- PRH1 (proline rich protein HaeIII subfamily 1)
- PRRC2B (proline rich coiled-coil 2B)
- BIRC2 (baculoviral IAP repeat containing 2)
- SPOCK1 (SPARC (osteonectin), cwcv and kazal like domains proteoglycan 1)
- PTK2 (protein tyrosine kinase 2)
- FBXL7 (F-box and leucine rich repeat protein 7)
- BCAS3 (BCAS3 microtubule associated cell migration factor)
- IGF2BP3 (insulin like growth factor 2 mRNA binding protein 3)
- SCD (stearoyl-CoA desaturase)
- ZFAND3 (zinc finger AN1-type containing 3)
- RAD51B (RAD51 paralog B)
- BRIP1 (BRCA1 interacting DNA helicase 1)
- PRKCA (protein kinase C alpha)
- DCBLD2 (discoidin, CUB and LCCL domain containing 2)
- PGK1 (phosphoglycerate kinase 1)
- TBC1D5 (TBC1 domain family member 5)
- NCAPD2 (non-SMC condensin I complex subunit D2)
- ILF3 (interleukin enhancer binding factor 3)
- CEP112 (centrosomal protein 112)
- RAI14 (retinoic acid induced 14)
- EIF3A (eukaryotic translation initiation factor 3 subunit A)
- PLOD2 (procollagen-lysine,2-oxoglutarate 5-dioxygenase 2)
- CENPP (centromere protein P)
- RBM39 (RNA binding motif protein 39)
- ANXA2 (annexin A2)
- ZNF292 (zinc finger protein 292)
- STAT1 (signal transducer and activator of transcription 1)
- ADNP (activity dependent neuroprotector homeobox)
- MAP2K4 (mitogen-activated protein kinase kinase 4)
- RAD18 (RAD18 E3 ubiquitin protein ligase)
- XRN1 (5'-3' exoribonuclease 1)
- RPL4 (ribosomal protein L4)
- WDR33 (WD repeat domain 33)
- RAD21 (RAD21 cohesin complex component)
- APBB2 (amyloid beta precursor protein binding family B member 2)
- COL5A1 (collagen type V alpha 1 chain)
- BMPR2 (bone morphogenetic protein receptor type 2)
- PRPF6 (pre-mRNA processing factor 6)
- DST (dystonin)
- ATXN7L1 (ataxin 7 like 1)
- SNRNP200 (small nuclear ribonucleoprotein U5 subunit 200)
- SH3KBP1 (SH3 domain containing kinase binding protein 1)
